Organism: Homo sapiens
Source: Harmonizome dataset Tahoe Therapeutics Tahoe 100M Perturbation Atlas
Set type: drug perturbation
Association: gene-drug perturbation associations by differential expression of gene following drug perturbation
Measurement: gene expression by RNA-seq

Increased expression (100):
LMO7, HSP90B1, HSPA5, EXT1, TIPARP, KRT18, FTH1, ASPH, CALR, HSP90AA1, LPP, DSPP, HSP90AB1, KRT8, EREG, FAT1, PDIA3, CEACAM5, HSPA8, LDHA, NFAT5, CANX, TXNRD1, MYO1E, SPTBN1,
GAREM1, CYP1A1, KLF5, MPRIP, TPM4, CDH17, ABLIM1, PDIA4, EEF2, GFPT1, ATP2B1, AFF1, MBNL1, SLC38A2, ABHD2, EPS8, MYOF, ACTG1, SSR1, HSPD1, LGR4, GDA, SLC12A2, PDLIM5, CD164,
TTC3, HYOU1, CLCN3, UGT1A6, TPT1, SLC7A11, AKAP13, PPP1R15A, ARHGEF12, EZR, MUC5AC, TPM3, SPTAN1, EIF4G2, TJP1, PDZD8, RPS12, TXNIP, EHF, EEF1A1, ADAM10, YWHAZ, IQGAP1, PABPC1, TNFRSF21,
UBC, APLP2, ALDH3A2, ZSWIM6, RAB10, POTEF, PDIA6, PTBP3, SEL1L, DSTN, PPP3CA, MYO5B, ZFAND3, PLS1, ROCK2, KRT19, PTGES3, RPLP0, UNC13B, CALM1, NEDD4L, HNRNPA2B1, MARCHF3, DNAJC3, SERINC5

Decreased expression (100):
- PTMA (prothymosin alpha)
- NPSR1 (neuropeptide S receptor 1)
- NDRG1 (N-myc downstream regulated 1)
- TMSB10 (thymosin beta 10)
- CEMIP (cell migration inducing hyaluronidase 1)
- ANTXR2 (ANTXR cell adhesion molecule 2)
- GBE1 (1,4-alpha-glucan branching enzyme 1)
- NALF1 (NALCN channel auxiliary factor 1)
- CD55 (CD55 molecule (Cromer blood group))
- ATP1B1 (ATPase Na+/K+ transporting subunit beta 1)
- GRIN2B (glutamate ionotropic receptor NMDA type subunit 2B)
- TNS4 (tensin 4)
- RPL35A (ribosomal protein L35a)
- ESYT2 (extended synaptotagmin 2)
- FAM13A (family with sequence similarity 13 member A)
- ONECUT3 (one cut homeobox 3)
- RPLP1 (ribosomal protein lateral stalk subunit P1)
- GAPDH (glyceraldehyde-3-phosphate dehydrogenase)
- PRELID2 (PRELI domain containing 2)
- GPRC5A (G protein-coupled receptor class C group 5 member A)
- KDM4C (lysine demethylase 4C)
- PGK1 (phosphoglycerate kinase 1)
- RPS19 (ribosomal protein S19)
- PTPRB (protein tyrosine phosphatase receptor type B)
- IMMP2L (inner mitochondrial membrane peptidase subunit 2)
- FLNB (filamin B)
- RNF217 (ring finger protein 217)
- RPL36 (ribosomal protein L36)
- ERO1A (endoplasmic reticulum oxidoreductase 1 alpha)
- BACE2 (beta-secretase 2)
- SCD (stearoyl-CoA desaturase)
- RNF43 (ring finger protein 43)
- SLC35F3 (solute carrier family 35 member F3)
- TAF1D (TATA-box binding protein associated factor, RNA polymerase I subunit D)
- DENND1A (DENN domain containing 1A)
- ZC3HAV1 (zinc finger CCCH-type containing, antiviral 1)
- ITGB4 (integrin subunit beta 4)
- GRB10 (growth factor receptor bound protein 10)
- SLC2A1 (solute carrier family 2 member 1)
- P4HA1 (prolyl 4-hydroxylase subunit alpha 1)
- RPL34 (ribosomal protein L34)
- CCNY (cyclin Y)
- CALB1 (calbindin 1)
- RAD51B (RAD51 paralog B)
- DYNC2I1 (dynein 2 intermediate chain 1)
- RPL38 (ribosomal protein L38)
- ARHGAP6 (Rho GTPase activating protein 6)
- TBC1D22A (TBC1 domain family member 22A)
- PTPRR (protein tyrosine phosphatase receptor type R)
- GPHN (gephyrin)
- ZNF292 (zinc finger protein 292)
- RRBP1 (ribosome binding protein 1)
- LSAMP (limbic system associated membrane protein)
- MKNK2 (MAPK interacting serine/threonine kinase 2)
- ETS2 (ETS proto-oncogene 2, transcription factor)
- WDR45B (WD repeat domain 45B)
- RBPJ (recombination signal binding protein for immunoglobulin kappa J region)
- NFIA (nuclear factor I A)
- RPS21 (ribosomal protein S21)
- SLCO1B3 (solute carrier organic anion transporter family member 1B3)
- RIN2 (Ras and Rab interactor 2)
- FERMT1 (FERM domain containing kindlin 1)
- CNOT2 (CCR4-NOT transcription complex subunit 2)
- MDM2 (MDM2 proto-oncogene)
- KDM3A (lysine demethylase 3A)
- CFTR (CF transmembrane conductance regulator)
- RNF149 (ring finger protein 149)
- HNRNPH1 (heterogeneous nuclear ribonucleoprotein H1)
- LUC7L3 (LUC7 like 3 pre-mRNA splicing factor)
- ITPR2 (inositol 1,4,5-trisphosphate receptor type 2)
- RPL9 (ribosomal protein L9)
- MT1X (metallothionein 1X)
- AGAP1 (ArfGAP with GTPase domain, ankyrin repeat and PH domain 1)
- RPL13A (ribosomal protein L13a)
- HMGB1 (high mobility group box 1)
- GNAS (GNAS complex locus)
- KDM4B (lysine demethylase 4B)
- UBA6 (ubiquitin like modifier activating enzyme 6)
- FRMD5 (FERM domain containing 5)
- RPS13 (ribosomal protein S13)
- OGA (O-GlcNAcase)
- POU2F1 (POU class 2 homeobox 1)
- NAP1L1 (nucleosome assembly protein 1 like 1)
- SERPINB1 (serpin family B member 1)
- NRN1 (neuritin 1)
- PHLDB2 (pleckstrin homology like domain family B member 2)
- LRCH1 (leucine rich repeats and calponin homology domain containing 1)
- SAMD5 (sterile alpha motif domain containing 5)
- RAP1B (RAP1B, member of RAS oncogene family)
- PNISR (PNN interacting serine and arginine rich protein)
- VCL (vinculin)
- PITPNC1 (phosphatidylinositol transfer protein cytoplasmic 1)
- BCKDHB (branched chain keto acid dehydrogenase E1 subunit beta)
- NEMF (nuclear export mediator factor)
- MT2A (metallothionein 2A)
- AUTS2 (activator of transcription and developmental regulator AUTS2)
- PLAUR (plasminogen activator, urokinase receptor)
- MCTP2 (multiple C2 and transmembrane domain containing 2)
- RPL23 (ribosomal protein L23)
- MSI2 (musashi RNA binding protein 2)

Set: Gemcitabine_LS 180
Gemcitabine perturbation in LS 180 cell line (Tahoe Therapeutics)
